Organism: Rattus norvegicus
Source: Enrichr library DrugMatrix
Set type: genes differentially expressed in rat or human cells and tissues after a compound
Resource: https://ntp.niehs.nih.gov/drugmatrix/

Up-regulated or higher (294):
Abra Acat1 Acta1 Adamts1 Adora3 Adprhl1 Akr1a1 Aldh6a1 Anp32e Anxa1 Anxa5 Arf4 Atf3 Atp1b3 Atp5f1a Atp5mc2 Atp5mc3 Aurkb Bag3 Bckdhb Bgn Bhlhe41 Bri3 Bsg Btbd10
Btf3 Bzw2 C1qa C1qb C1qc Cacna2d1 Calm3 Canx Capg Cavin3 Ccdc80 Ccn2 Ccng1 Cd14 Cd63 Cdc42 Cdc5l Cdv3l1 Cfl1 Ciao2b Ciapin1 Clu Cnot8 Col5a1 Col6a3
Cops4 Copz2 Cox10 Cox5a Cpeb4 Cpt1a Cryab Csde1 Csrp1 Csrp3 Cstb Ctnnal1 Cyp4b1 Dab2ip Dcn Ddc Ddx6 Dram2 Dsp Dusp7 Eef1b2 Efr3a Ehd4 Eif4ebp1 Eif4g2
Eif5 Emc3 Enc1 Etf1 Fat1 Fbln2 Fhl1 Fkbp1a Fkbp5 Flna Folr1 Gabarap Gadd45a Gbe1 Gda Glod5 Glul Gmppa Gnao1 Golga7 Gpc1 Gpcpd1 Gpihbp1 Gpnmb Gpx3
Herpud1 Hip1 Hk1 Hmga2 Hnrnpf Hprt1 Hrg Hspa8 Hspb6 Hspb7 Idh3g Ifngr1 Inha Inpp5a Irf7 Itgb1 Ivns1abp Kcna2 Kcnk3 Kdelr1 Klc1 Klf15 Klf9 Pnp Lamp1
Lamtor1 Laptm4b Lcn2 Ldha Ldhal1 Ldhb Lgals3 Lgals3bp Lig1 Lman1 LOC120101643 Lrp1 Ltbp2 Ltbp4 Lyve1 Lyz2 Maf Maf1 Map1a Mbtps1 Med1 Mfap5 Mfge8 Mfn2 Mgp
Mmp2 Mrpl17 Mrps12 Mrps5 Msl3 Myadm Myh9 Myo1b Myo9b Nap1l4 Ndufb11 Nedd4 Nol3 Npc2 Nploc4 Npm1 Nup93 Oas1k P4hb Pacsin2 Parm1 Pcolce Pdk2 Pdk4 Pdlim3
Pdlim5 Pdp1 Pecr Penk Per1 Pfdn1 Plbd2 Plin3 Plod2 Pmp22 Pnpla2 Popdc1 Popdc2 Postn Ppm1a Ppp1ca Ppp1cb Ppp3ca Ppp4r1 Prkra Psma1 Psmd2 Psmd3 Psme4 Ptgis
Ptgr1 Pttg1ip Rab11fip5 Rab5if Rack1 Rapgef5 Rbbp7 Resf1 Retsat Rexo2 RGD1561181 RGD1563521 Rhoc Rhot1 Rnf10 Rnf114 Rnps1 Rpl6 Rps8 Rpsa Rrad Rtn4 S100a16 S100a4 Sars1
Scp2 Sec11a Sec31a Selenop Serf2 Sesn1 Sf3b2 Slc16a1 Slc25a3 Slc25a4 Slc2a4 Slc6a8 Snw1 Snx3 Sorbs2 Spp1 Sptbn1 Srm Srsf11 Srsf5 Ssr1 Ssr2 Stard7 Stat3 Tacr1
Tagln2 Tceal9 Tgm2 Thbs4 Timm23 Timp4 Tln1 Tmed2 Tmed9 Tmem38a Tmem50b Tmem65 Tnc Tnfsf12 Tns1 Tob2 Tpm4 Tpt1 Trim72 Tsc22d1 Ttn Tuba1b Tubb4b Tubb5 Tyrobp
Ube2j2 Ubqln4 Ubr5 Ucp2 Ugp2 Usp2 Usp5 Vamp5 Vdac2 Vegfa Vim Vmp1 Vps51 Wbp2 Wdr83os Xirp1 Ywhag Ywhah Zeb1

Down-regulated or lower (306):
Tmem134, Ankrd10, Tfrc, Tppp3, Pde4dip, Hsd17b10, Atp5mc1, Fhl2, Akap17a, Rps11, Ube2b, Plec, Pkp2, Rpl12, Ackr3, Nlgn2, Fh, Depp1, Lhfpl6, Ndufb5, Clpx, Mrps30, Furin, Pofut2, Decr1,
Apoc1, Ndrg4, Nfkb1, Atp5mf, Slc38a2, Sdhd, Prdx1, Acadvl, Hp, Pdpk1, Ibsp, Cpt1b, Cox17, Gypc, Kmt2b, Cox6a2, Dyrk2, Nrep, Ldb3, Crat, Babam2, Pkdcc, Slc4a1ap, Spop, Tmem14c,
Rangrf, Idh3a, Trim35, Mlip, Ndufb10, Ccdc141, Aldh3a2, Sdhb, Rtn2, Fbxo11, Pdcd6ip, Pnrc1, Sod2, Col4a5, Ndufa10l1, Pacc1, Hsbp1, Ola1, Arl1, Akt1, Atp5po, Rpl23, Rbis, Mccc1, Pklr,
Fos, Cs, Dusp3, Tpm1, Ptgr2, Cox8b, Samm50, Msrb1, Fam162a, Apln, Ier2, Cisd1, Vegfb, LOC100910973, Chpt1, Rxrg, Mrpl27, Cpt2, Etfb, Map2k5, Mybpc3, Uxt, Dennd5a, Lamtor2, Uqcrh,
Rpl32, Klhl41, Ndufb8, Arl6ip5, Tmem80, Gja1, Sparcl1, Ehd2, Auh, Acss2, Amfr, Uqcrc2, Casq1, Atp5f1d, Smpd1, Calm2, Eif3h, Mrps23, Spink8, Tgoln2, Paqr6, Acaa2, Bpnt1, Fabp4, Kat2b,
Chmp5, Churc1, Polr2f, Oxa1l, Hrc, Dynll1, Fam76a, Cpd, Cd48, Dlc1, Pdss2, Mmp15, Fbxw5, Pts, Cd74, Igfbp5, Sccpdh, Ybx1, Urod, Sugp2, Nit2, Pfdn5, Txnip, Micos10, Mpc1,
Zfp36l1, Wdr13, Rps3a, Sdcbp, Myl3, Psmd6, Acvrl1, Ptpa, Nnt, Vdac3, Acadl, Ppp1r18, Hspe1, Psma5, Col5a3, Timm17a, Acadm, Cycs, Swi5, Higd2a, Ckm, Son, Sert1, Bola3, Gipc2,
Chchd3, Tmem126a, Lamtor4, Mef2a, Baiap2, Mgat3, Tmcc2, Rpl10, Tbca, RGD1564906, Bola1, Tle5, Rab6a, Lmod2, Macrod1, Eln, G0s2, Smad5, Cidea, Pgap6, Sln, Emc2, Btbd1, Ddit4l, Bmal1,
Arhgap8, Lynx1, Apoo, Cox7a2l, Ppp1r14c, Rps6, Pgk1, Phpt1, Isg20l1, Iqsec2, Banf1, Snx2, Uqcc2, Slc35f5, Cav1, Eci3, Schip1, Mrpl16, Hacd1, Prph, Ndufs2, Klf4, Acot13, Selenow, Mdh2,
Fahd2a, Cmbl, Anapc11, Rpl29, Gc, Dnajc15, Rab11a, Ndufb7, Fmc1, Nid2, Doc2g, Hadhb, LOC690109, Tsc22d4, Esd, Coq3, Clk4, Atp6v1f, Nudt4, Rd3l, Card19, Ctla2a, Rps17, Arl2bp, Alb,
Akr1b1, Tpd52l1, Ran, Src, Ndufv2, Timm10, Atp5pb, Prdx2, Hopx, Pxmp2, Hhatl, Ndufa3, Mrps28, Myh11, Mcee, Rps15, Cxxc5, Luc7l2, Cops9, Araf, Scn7a, Clns1a, Suclg1, Mrps16, Cox7b,
Cavin2, Hdip1, Ybx3, Nipsnap1, Sparc, Dhrs7c, Mrpl15, Snapin, Pkig, Plaat3, Tnni3, Col4a1, RT1-Da, Coq10a, Mrpl42, St3gal6, Kank1, Mrps9, Rrp7a, Wsb2, Rpl39, Itgb1bp2, Gstp1, Kgd4, Acads,
Btg2, Tcea3, Psmb3, Echs1, Psma4, Nme2

Gene list: Theophylline-225 mg/kg in Water-Rat-Heart-3d
